Gene set: TRIM36
Species: Homo sapiens
Database: Harmonizome dataset CM4AI KOLF21J CRISPRi Gene Perturbation Atlas
Description: tripartite motif containing 36. The protein encoded by this gene is a member of the tripartite motif (TRIM) family. The TRIM motif includes three zinc-binding domains, a RING, a B-box type 1 and a B-box type 2, and a coiled-coil region. Multiple alternatively spliced transcript variants that encode different protein isoforms have been described for this gene. [provided by RefSeq, Jul 2008] (NCBI Entrez Gene Database, 55521)
Set type: gene perturbation
Association: gene-gene perturbation associations by differential expression of gene A following perturbation of gene B
Measurement: gene expression by RNA-seq

Increased expression (210):
TNFRSF13B, KPTN, CRISP1, KCNJ8, KCNJ9, LYVE1, SSMEM1, TLX2, TRPV5, RGPD3, PDYN, GFRA3, NR1H4, CARD18, ADGRE3, IZUMO3, CD19, JUNB, TMEM176B, CRB1, CD160, SHE, OR5V1, FGF9, BTBD19,
SMCO2, RBP4, PITX3, ICAM5, STOML3, MEIOB, CLNK, LRRC53, NR4A2, NCCRP1, ATOH8, TRPC5OS, RSPH1, CHRNB4, MPP4, HES2, TMEM132C, EPHB3, TEX35, NAPSA, C3orf85, OR2T8, COL3A1, TMPRSS3, CYLC2,
PROZ, BDKRB1, SPATA22, BHLHE41, HTR3C, PNLIPRP1, CD300LF, SPMIP3, LOC124904542, H4C14, SMIM43, UBE2L5, CCN5, H1-2, PCDHGA9, C3AR1, GATA6, GDF9, PCDHA3, SCRG1, RAB41, MTHFD1, COX7A1, HSFX4, FPR1,
GJA9, SIX3, MAG, MEOX1, LRRC71, IL1R1, UTS2, PIWIL3, SLC12A6, LEF1, FAABTP, CYP3A4, NR1I3, SPANXB1, SNTN, SV2C, BAHCC1, IFITM5, MUC16, IL40, MS4A7, TEKT2, SLC22A24, ZNF843, UBTF,
DRD2, CLEC4C, HCRT, KLHL6, AQP3, LRRIQ3, TAS2R50, GOLGA6C, TMEM202, TREH, PAGE4, TBX1, ITGA10, IL9R, CALY, GSC2, IGIP, GPR150, GPR142, IL25, OTP, CPN2, ZPBP, CLEC1A, CLEC1B,
SLC17A8, EPHA5, AMN, TPPP2, SCNN1B, FCRLB, SYNGR4, AKR7A3, TRIM7, DPRX, CDC20B, EDN3, MMP3, RSAD2, PTGDS, KAZN, EPO, MORC1, STAB1, EPX, LRRC36, MPZL1, POU3F2, PLA2G4E, CH25H,
F10, KCNA6, DEFB134, ZBED6, SULT1C3, TMEM86A, SLC25A44, SCML1, LTC4S, MICALL2, TTC21A, PTGER2, NLRC4, ISM2, AFF3, FAHD1, SEC22C, PUDP, THOC7, FBXO5, DYDC1, PARP10, ZNF823, CMTM1, RPA4,
ZFR2, ATP6V0A1, ATF2, C19orf12, FAM76A, RPP21, CLTB, MZB1, SPACDR, SDHA, RPP14, ABI1, CDK18, TXLNA, H2AC13, LIMS2, ACO1, PIEZO2, H3C12, CD320, ORC4, GLE1, CNOT11, OSBP2, CCNJL,
ZW10, PPIL2, CCDC28A, SLC7A5, CAPZB, FMO5, CCM2L, GYPE, MEAF6, CENPT

Decreased expression (120):
- NANP (N-acetylneuraminic acid phosphatase)
- KIFC2 (kinesin family member C2)
- SPATA2L (spermatogenesis associated 2 like)
- MAGI1 (membrane associated guanylate kinase, WW and PDZ domain containing 1)
- SAMD1 (sterile alpha motif domain containing 1)
- ZNF572 (zinc finger protein 572)
- SERPINF2 (serpin family F member 2)
- PCDHGB6 (protocadherin gamma subfamily B, 6)
- JAKMIP1 (janus kinase and microtubule interacting protein 1)
- IRAK2 (interleukin 1 receptor associated kinase 2)
- MED26 (mediator complex subunit 26)
- HARBI1 (harbinger transposase derived 1)
- IGSF10 (immunoglobulin superfamily member 10)
- SELENBP1 (selenium binding protein 1)
- COA7 (cytochrome c oxidase assembly factor 7)
- PLA2G7 (phospholipase A2 group VII)
- ZNF222 (zinc finger protein 222)
- GPX2 (glutathione peroxidase 2)
- DEPDC1 (DEP domain containing 1)
- ICE2 (interactor of little elongation complex ELL subunit 2)
- PRSS22 (serine protease 22)
- SYNDIG1L (synapse differentiation inducing 1 like)
- B3GNT4 (UDP-GlcNAc:betaGal beta-1,3-N-acetylglucosaminyltransferase 4)
- NLRP10 (NLR family pyrin domain containing 10)
- CNDP1 (carnosine dipeptidase 1)
- GPR179 (G protein-coupled receptor 179)
- ZSCAN22 (zinc finger and SCAN domain containing 22)
- ESF1 (ESF1 nucleolar pre-rRNA processing protein)
- GPRASP1 (G protein-coupled receptor associated sorting protein 1)
- SHC2 (SHC adaptor protein 2)
- LINC02798 (long independently transcribed non-coding RNA 2798)
- INSYN1 (inhibitory synaptic factor 1)
- IQCN (IQ motif containing N)
- CHCT1 (CHD1 helical C-terminal domain containing 1)
- LOC107985101 (uncharacterized LOC107985101)
- CSGALNACT1 (chondroitin sulfate N-acetylgalactosaminyltransferase 1)
- IAPP (islet amyloid polypeptide)
- BARX1 (BARX homeobox 1)
- GGACT (gamma-glutamylamine cyclotransferase)
- ZFP28 (ZFP28 zinc finger protein)
- RSPH6A (radial spoke head 6 homolog A)
- OR2A42 (olfactory receptor family 2 subfamily A member 42)
- SYT15B (synaptotagmin 15B)
- TGM1 (transglutaminase 1)
- LOXHD1 (lipoxygenase homology PLAT domains 1)
- ABHD1 (abhydrolase domain containing 1)
- CRYBA4 (crystallin beta A4)
- KRT17 (keratin 17)
- CHST2 (carbohydrate sulfotransferase 2)
- LMOD3 (leiomodin 3)
- SH2D4B (SH2 domain containing 4B)
- GTF3C5 (general transcription factor IIIC subunit 5)
- F11 (coagulation factor XI)
- WFDC1 (WAP four-disulfide core domain 1)
- HFE (homeostatic iron regulator)
- POTEJ (POTE ankyrin domain family member J)
- RAD9B (RAD9 checkpoint clamp component B)
- PLA2G5 (phospholipase A2 group V)
- FZD8 (frizzled class receptor 8)
- LRRC51 (leucine rich repeat containing 51)
- FAM151B (family with sequence similarity 151 member B)
- TAMALIN (trafficking regulator and scaffold protein tamalin)
- DZIP1L (DAZ interacting zinc finger protein 1 like)
- CETN2 (centrin 2)
- DNAJC28 (DnaJ heat shock protein family (Hsp40) member C28)
- CACTIN (cactin, spliceosome C complex subunit)
- ZNF233 (zinc finger protein 233)
- FTCD (formimidoyltransferase cyclodeaminase)
- NT5C2 (5'-nucleotidase, cytosolic II)
- ZNF829 (zinc finger protein 829)
- DEF8 (differentially expressed in FDCP 8 homolog)
- SACM1L (SAC1 like phosphatidylinositide phosphatase)
- GAREM1 (GRB2 associated regulator of MAPK1 subtype 1)
- BBS10 (Bardet-Biedl syndrome 10)
- EMC4 (ER membrane protein complex subunit 4)
- NEDD4L (NEDD4 like E3 ubiquitin protein ligase)
- CACNG6 (calcium voltage-gated channel auxiliary subunit gamma 6)
- SLC1A4 (solute carrier family 1 member 4)
- IKZF5 (IKAROS family zinc finger 5)
- STK32B (serine/threonine kinase 32B)
- TNNT1 (troponin T1, slow skeletal type)
- ANKDD1A (ankyrin repeat and death domain containing 1A)
- KCNT2 (potassium sodium-activated channel subfamily T member 2)
- NAA60 (N-alpha-acetyltransferase 60, NatF catalytic subunit)
- MISO1 (mitochondrial inner membrane subdomain organizer 1)
- FMNL2 (formin like 2)
- NAB1 (NGFI-A binding protein 1)
- KIFC1 (kinesin family member C1)
- DGLUCY (D-glutamate cyclase)
- FBXO4 (F-box protein 4)
- C5 (complement C5)
- NICOL1 (NELL2 interacting cell ontogeny regulator 1)
- PGF (placental growth factor)
- TBP (TATA-box binding protein)
- ORMDL3 (ORMDL sphingolipid biosynthesis regulator 3)
- MBOAT7 (membrane bound acylglycerophosphatidylinositol O-acyltransferase MBOAT7)
- RGMB (repulsive guidance molecule BMP co-receptor b)
- CDC73 (cell division cycle 73)
- NUTM2E (NUT family member 2E)
- CNIH1 (cornichon family member 1)
- PRDX4 (peroxiredoxin 4)
- PTPN13 (protein tyrosine phosphatase non-receptor type 13)
- DNAJC12 (DnaJ heat shock protein family (Hsp40) member C12)
- MAP7 (microtubule associated protein 7)
- ZFP36 (ZFP36 zinc finger CCCH-type)
- TATDN1 (TatD DNase domain containing 1)
- ZSWIM4 (zinc finger SWIM-type containing 4)
- CDKN2AIP (CDKN2A interacting protein)
- CENPA (centromere protein A)
- PTPRN (protein tyrosine phosphatase receptor type N)
- CCNK (cyclin K)
- GGA3 (golgi associated, gamma adaptin ear containing, ARF binding protein 3)
- ZBED5 (zinc finger BED-type containing 5)
- DNASE2 (deoxyribonuclease 2, lysosomal)
- ZNF839 (zinc finger protein 839)
- HAGHL (hydroxyacylglutathione hydrolase like)
- ARL13B (ARF like GTPase 13B)
- XKR8 (XK related 8)
- KLF11 (KLF transcription factor 11)
- ZNG1F (Zn regulated GTPase metalloprotein activator 1F)
